Organism: Mus musculus
Source: Enrichr library RNAseq Automatic GEO Signatures Mouse
Set type: genes differentially expressed between conditions of a GEO RNA-seq study

Up-regulated or higher (250):
A930003A15Rik Abcb4 Abcc5 Abhd17a Acod1 Acp3 Acp5 Acss2 Adora2a Amd1 Ankrd33b Aoah Ap1s1 Por Asb2 Atosb Bahd1 Batf Bbln Birc3 Bltp1 C3 Casp4 Ccl3 Ccl4
Ccl5 Ccl9 Ccr7 Cd300e Cd38 Cd40 Cd5 Cd69 Cd72 Cep83 Cep85 Cfb Chadl Chst7 Cited2 Clec2d Clec4a1 Clec4a2 Clec4a3 Clec4e Cmpk2 Coxfa4l3 Cspg5 Cxcl10 Cxcl13
Cxcl2 Cybb Cyfip2 Cyria Ddx11 Draxin Dusp4 Dync1li1 Eaf1 Eea1 Eefsec Ehd1 Eml2 Eno2 Fars2 Fas Fbrsl1 Fbxo40 Fhl3 Flvcr2 Fnbp1l Fpr1 Fpr2 Fscn1 Furin
Fut8 Gas7 Gatm Gbe1 Gbp5 Gbp6 Gfi1b Gipr Glrx Cycs Gpr18 Gpr31b Grap Gsdme H2-M2 H2-Q5 H2-Q6 H2-Q7 H2-T22 Heatr6 Helz2 Ifi205 Ifit1 Ifitm7 Ikbke
Il10 Il1a Irak3 Isg15 Itga8 Itgal Itln1 Jak2 Kif3c Lad1 Lcn2 Lmo4 Lrrc25 Lrrc4 Lst1 Ly6i Lyrm4 Maff Malt1 Mapkbp1 Marco Mcemp1 Mcm3 Mecr Mfap3l
Mllt6 Mrpl45 Ms4a14 Ms4a6b Ms4a6c Ms4a6d Ms4a7 Muc17 Myo1b Napepld Nfkb2 Nfkbia Nfkbib Nfkbiz Nlrc5 Nr1h3 Ntng2 Nxpe3 Oasl1 Olr1 Osbpl3 Pals2 Pcx Pde4b Pgap2
Phf11d Phf19 Pik3ap1 Pik3r5 Pilrb1 Pilrb2 Pim1 Pim2 Pld5 Plxnd1 Ppfia3 Ppfibp2 Ppm1n Prdx5 Prdx6 Prkar2b Prkcb Psma6 Psmd10 Ptprm Ptpru Pwp1 Rab10 Rab11fip1 Rab20
Radx Rapgef1 Rapgef5 Rasgrp1 Raver2 Rhoq Rims3 Rassf4 Riox2 Rnf19b Rnf24 Rsad2 Rtl5 Runx3 Saa3 Sema4a Sephs2 Serp1 Spic Sez6l2 Sh3bp5 Shisa3 Siah2 Siglece Slamf7
Slc11a2 Slc13a3 Slc25a10 Slc31a2 Slc43a3 Slc7a11 Slc7a2 Slfn2 Smpdl3b Socs1 Sod2 Spib Spn Sprr2g St3gal1 St3gal3 Stap1 Susd2 Tgfbi Tmem132a Tmem26 Tnf Tnfaip2 Tnfrsf1b Tnfsf13b
Tnip1 Traf1 Trpm4 Tspan3 Tspo Ttc39a Ttll2 Tuba1c Tuba4a Txn1 Unc93a Unc93a2 Usp18 Vasp Vnn3 Vti1a Wfdc17 Wfdc21 Xkr8 Xylt2 Zbp1 Zc3h12a Zc3h12c Zfp811 Zmynd15

Down-regulated or lower (250):
1600014C10Rik, Abi3, Adamts10, Adarb1, Adss1, Alox5, Alox5ap, Ank, Ank2, Aplp2, Arl4c, Arsg, Atosa, Bhlhe40, Bmf, C5ar2, Cables1, Calcoco1, Capn3, Castor1, Ccpg1, Ccr5, Cd164, Cd24a, Cd300lb,
Cd300lf, Cd34, Cd9, Cfh, Chn2, Chst10, Chst11, Chst15, Chst2, Cmah, Cnga2, Colec12, Comt, Crip1, Cryz, Csad, Csf1, Csf2rb2, Csnk1g2, Ctdsp2, Ctsl, Cxxc5, Cyp27a1, Cyp51, Cytip,
Dcaf6, Dcun1d4, Deptor, Dkk2, Dnajb13, Dock9, Dusp6, Dusp7, Eef2k, Efna3, Efr3b, Egr1, Egr2, Eid1, Entpd1, Entrep1, Ercc5, Etv4, Fam117b, Fam91a1, Fbxl20, Fcgr3, Fgf2, Fgr, Fkbp7,
Flt1, Fndc10, Frat2, Frmd4b, Fzd4, Gab1, Gadd45g, Galnt3, Galnt9, Garre1, Gas6, Gcnt2, Gm5073, Gng10, Gpc2, Gpcpd1, Gpr162, Gpr34, Gsto1, H1f0, H1f2, H2-DMa, Hacd4, Hfe, Hmgcs1,
Hmgn2, Hpgd, Id1, Iffo1, Ifi27, Ifngr1, Il13ra1, Il18rap, Il6st, Irs2, Itga6, Itgax, Itgb3, Jag2, Jam2, Jmy, Jup, Klhl23, Klhl25, Klrb1a, Lag3, Large1, Ldlrad3, Lpin1, Lpl,
Lrrc27, Lsp1, Ly6g6d, Mafb, Man2a2, Map1lc3a, Matk, Megf9, Mertk, Hgf, Mical1, Mlxipl, Mmd, mt-Nd3, Mxd4, Mxi1, Nab2, Nav3, Ndfip1, Nedd9, Nek6, Nfatc1, Nlrp1b, Nrp1, P2ry12,
P2ry13, P3h3, Padi2, Pald1, Pdcd4, Pdk2, Pdlim4, Pear1, Peli2, Pianp, Pik3ip1, Pink1, Plau, Plcg1, Plekhg5, Plxdc2, Pnpla7, Postn, Ppfia4, Ppp1r3b, Ppp1r9a, Prkag2, Psat1, Ptgfrn, Ptgs1,
Ptms, Pxdc1, Pmp22, Rab11fip4, Rai1, Rasa3, Rassf3, Rcbtb2, Rell1, Rgs2, Rhob, Rin2, Rnase4, Rnf122, Rnf150, Rtn4rl1, Runx2, S100a1, S1pr1, Scarb1, Sft2d2, Sgcb, Sgk1, Spp1, Sidt2,
Siglecf, Ski, Slc38a1, Slc44a2, Slco2b1, Smad7, Snx24, Sort1, Sox4, Sparc, Spint1, St14, St6gal1, Sulf2, Tal1, Tcf24, Tcf7l2, Tcim, Tcn2, Tcp11l2, Thtpa, Tifab, Tjp2, Tle3, Tmem154,
Tmem18, Tmem198b, Tmt1a, Trem2, Trf, Trim47, Tsc22d3, Tspan14, Ttc28, Ttc9, Tut4, Ucp2, Ulk1, Ulk2, Unc13a, Vsir, Wdr45, Wwp1, Zfand1, Zfp36l1, Zfp36l2, Zfp652, Zfyve21, Zmym6, Zswim6

Set: Effect Tlr2 Ifn-Induced Microglia GSE109297 1
Study: GSE109297
